# MCF7 MARAVIROC 10NM 24H

Organism: Homo sapiens
Source: Enrichr library Sciplex Drug Perturbation Signatures 2025
Set type: genes differentially expressed after treatment with a drug or compound
Resource: https://jaspar.elixir.no/

Up-regulated or higher (498):
ABHD2, ACSL3, ADCY1, ADGRG6, ADRM1, AFF4, AGAP1, AGO2, AIG1, AKAP1, AKAP9, ALCAM, AMBRA1, ANAPC5, ANKAR, ANKRD12, ANKRD13D, ANKRD46, ANKS1A, AP3B1, AP4E1, APBB2, APOD, AQR, AREL1,
ARFGEF1, ARFGEF2, ARFGEF3, ARID1B, ARID4B, ARID5B, ARIH1, ARL6IP1, ARSD, ARSG, ASAP1, ASH1L, ASPM, ATAD2B, ATP1A4, ATP2B1, ATP6AP1, ATP9A, ATXN3, ATXN7L1, AVL9, BAG3, BAG5, BCAP31, BCAS3,
BCAS4, BCL2, BCL7A, BCL9L, BICD1, BIRC6, BLTP2, BMERB1, BMPR2, BRD10, BTG1, C1QTNF6, CACNA1D, CACUL1, CAND1, CARMIL1, CASK, CCND3, CCNI, CCT4, CD63, CD81, CDC42BPB, CELSR2, CENPE,
CENPF, CENPP, CEP95, CFDP1, CFLAR, CHCHD3, CKAP2L, CKAP5, CLDN7, CLPTM1, CLU, CNNM2, CNOT10, COA1, COL18A1, COL4A5, COL5A1, COMMD10, COXFA4, CPAP, CPSF2, CPT1A, CRIM1, CRK, CSNK2A2,
CST3, CTNNA1, CUEDC1, CUTA, CXXC5, CYB5D2, CYRIB, DAG1, DAND5, DCAF7, DCDC2, DDHD1, DDX10, DDX24, DENND4A, DENND4C, DGKZ, DIAPH1, DIAPH2, DIDO1, DLG1, DMWD, DNAH14, DNAJC13, DPM1,
DSCAM, DSPP, DSTYK, DTNA, DTWD1, ECE1, EEF2K, EEIG2, EHD1, EIF1, EIF2AK1, EIF4G2, ELF2, ELK4, ELP2, EMC3, EMP2, ENPP1, ENTPD6, ENTREP1, EP300, EPHA4, EPS15, EPS8, ERBB4,
ERC2, EXOC6, EYA2, FAM193A, FAM91A1, FARP1, FBH1, FBXL5, FCHSD2, FGD4, FGF12, FIGN, FLNA, FREM2, FRS2, FTH1, FTL, GALNT11, GALNT15, GAN, GAPDH, GATA3, GID8, GLCCI1, GLG1,
GNAI2, GPAA1, GRB2, GREB1, GSE1, GSK3B, GTF2IRD2B, H1-10, HACD2, HACD3, HDAC8, HELZ, HIF1A, HM13, HNRNPA1, HNRNPAB, HOOK2, HP1BP3, HSDL2, HSP90B1, HUWE1, IGFBP5, IGSF1, IL13RA1, INIP,
INPP4B, INTS2, INTS4, INVS, IQGAP1, IRS1, ITPK1, ITPR2, ITPRID2, ITSN1, JMJD1C, KANSL1, KCMF1, KCNK6, KDELR1, KDM2A, KDM5B, KDM6A, KHSRP, KIAA0232, KIF13A, KIF20B, KIF5B, KLHL36, KMT2A,
KPNB1, KTN1, KYNU, LARP4, LMNB1, LNX1, LRP10, LY6E, LYRM4, M6PR, MALRD1, MAN2A1, MAP3K1, MAP3K2, MAP4, MAP4K3, MAVS, MBD5, MBOAT7, MCU, MDM4, MED12, MED13, MED13L, MGAT4A,
MIA3, MIB1, MIS18BP1, MKI67, MLEC, MPP2, MRPL13, MSI2, MTR, MYB, MYLIP, MYO5C, MYOF, NAALADL2, NBEA, NCEH1, NCOR1, NCOR2, NEBL, NFE2L2, NIPBL, NPEPPS, NPM1, NPNT, NR2F2,
NT5C2, NUP62, OGA, OSBPL10, OSBPL8, OTUD7B, OXSR1, P4HB, PABPC1, PALLD, PAPSS1, PAPSS2, PARD6B, PARK7, PARPBP, PAWR, PCM1, PCYOX1, PDIA6, PHC3, PHF14, PIK3C2A, PIK3CB, PIK3R1, PITPNC1,
PLCB1, PLD3, PLEKHA5, POGZ, POLG2, POU2F1, PPFIA1, PPP1R12A, PPP3CA, PPP3CB, PRKAG2, PRKAR2A, PRKRIP1, PRPF3, PRPF40A, PRR11, PRRC2B, PRSS23, PSMB5, PSME4, PTPN12, PTPRF, PUM1, QSER1, QTMAN,
R3HDM2, RAB31, RAB3GAP1, RAB7A, RABGAP1L, RACK1, RAD23A, RALGPS1, RBM15, RBM6, RBMX, RDX, REST, RHOA, RHOBTB3, RIC1, RNF10, RPL11, RPL12, RPL13A, RPL15, RPL18, RPL3, RPL30, RPL5,
RPL6, RPL7A, RPLP0, RPLP1, RPN2, RPS11, RPS12, RPS13, RPS16, RPS18, RPS19, RPS2, RPS20, RPS23, RPS24, RPS29, RPS4X, RPS5, RPS6, RPS8, RPSA, RRM2B, RSL24D1, RTN4, RUBCN,
S100A14, SACK1B, SAPCD2, SBF2, SCAF8, SCFD1, SCRN1, SDK1, SEC16A, SEC63, SEL1L, SENP5, SEPTIN9, SERBP1, SERPINA2, SET, SETD2, SETD3, SFMBT2, SFTPA2, SFXN1, SFXN2, SH3D19, SHROOM2, SIPA1L1,
SIPA1L3, SLC23A1, SLC24A3, SLC31A1, SLC38A9, SLC39A11, SLC39A6, SLC44A1, SLC7A2, SLCO3A1, SLIRP, SMAD3, SMC3, SMG6, SMIM14, SNX6, SPG7, SPIDR, SPPL3, SPTBN1, SPTLC2, SREBF2, SRGAP2, SSH1, SSR2,
SSR4, STARD13, STK40, STRBP, STX16, STXBP4, SULF1, SYT1, TACC1, TAF1D, TAF4, TANC2, TAOK3, TCF12, TENM3, TFF1, TFF3, THSD4, TIAM2, TIMCC, TJP3, TM9SF3, TMBIM6, TMED10, TMEM160,
TMEM170A, TMSB10, TMTC2, TNFRSF21, TOP2A, TPD52, TPT1, TRAF3, TRAM2, TRIM24, TRIM27, TRIM66, TRIO, TRIP11, TRPM7, TTC28, TTC3, TUG1, UBA52, UBE2H, UBE2Z, UBR5, UHRF2, UPF3B, URI1,
USP42, USP7, UVRAG, VPS13B, WDR43, WWC3, XBP1, XIAP, XPR1, XRCC5, YIPF4, ZDHHC17, ZFAND3, ZFP36L2, ZKSCAN1, ZMYND8, ZNF106, ZNF148, ZNF292, ZNF609, ZNF652, ZRANB3, ZXDC

Down-regulated or lower (498):
ZMYM2 SYTL2 NCAM2 BACE1 CORO1B ACTR3 NDUFAF2 PARD3 CLIC4 HELZ2 PCDH7 UBA2 MAML3 NQO1 PUM2 SEC11A UBAP2L ZMYND11 SF3B2 CA12 NCOA3 PDE4D DLG5 ITPKC BRCC3
SAE1 NBAS PKM GOLGA2 D2HGDH STOX2 LOC112694756 PBX3 RIPK1 ATP6V0D1 CC2D1A HSH2D DARS1 ASAH1 ADCY9 PGCKA1 NRDC FCF1 FAM168A LTN1 DNPEP SULF2 GMDS PDS5A COBLL1
LGALS3BP RPRD1A PTPN4 COX6B1 XRCC4 PMP22 RABEP1 ADAT1 DNM2 KMT5B TTC39C PCNP PLXDC2 BPTF TRA2A CACNG4 SAP30BP EPB41L5 FBP1 TRPS1 DPP9 RNF13 PARP14 ADAMTS19 EIF4B
PIGU SPSB1 SERINC3 NHSL1 ARHGAP35 POLA1 SLC25A16 PLCB4 ELOF1 JARID2 SIPA1L2 HIVEP3 TOPBP1 BST2 PPP2R5E TMEM51 CHD7 FUCA2 PATJ FBXO38 ABHD18 ZHX2 FBXO34 RANBP10 PRP4K
SLC6A4 PRPF6 DLGAP4 PNKD ZNF431 BRCA2 TRIM37 FOXO3 FOXA1 SMG5 PRMT9 ADNP ARHGDIA MTHFD1 HMGCS1 MXD1 CHD4 EIF2AK2 STEEP1 CHD9 ADAR RAPH1 BMPR1A GTF3C2 INO80
NEDD9 LRRFIP1 MDM2 REV1 USP3 ATP1B3 FANCM PFN1 UBC RRP1B TOM1L1 MARK3 EVL MAN1A2 CRIP2 PTBP1 UBAP2 TRIM14 TFAP2C PTBP2 GTF3C1 GEN1 NDUFS8 CLINT1 LRRC58
DDX5 GPR137 EPB41L2 IGF1R NRCAM POF1B NR6A1 AGR2 LITAF RPL27A ANKS1B APRT UBE2O PRDM4 KMT2C ZNF367 BTBD7 FRMD5 PPP4R3A ACAP2 CALM2 EXOC4 LMBR1 TPM1 BSG
PPDPF CLPX NDUFB10 NRG3 LRP1B ESR1 HS6ST3 PACS1 PHTF2 IFI6 RASGEF1B RAB10 HEATR5B TRIQK DTNB AFTPH DENND1A FGF13 SON VPS41 ITGAV RTN4RL1 WWOX UNC13B GDNF
CBFB TRIM28 ARMH4 RC3H1 AGO3 STARD10 PCSK6 ATP5F1A PTGES3 COPS3 YWHAG EHD4 PPP1R13B PSMC5 EXT1 B4GALT1 TMOD3 EIF5 TLN1 PCNT LCORL ZNRF1 SDC1 PKP4 MLPH
CSDE1 RPS6KB1 NFX1 GMEB2 ASXL1 MACROD2 NCS1 TPM3 VCL KCTD20 TK1 VAV2 NSD1 PRKDC FZR1 WEE1 ATRNL1 SEPTIN6 AOPEP CCT2 CAPZB KRT8 TTF2 IST1 TLE1
WWP1 SH3BP5 RPS7 KPNA3 PDCD4 HDLBP BICDL1 ENO1 CLTC NEK7 GPR157 SSBP2 PHIP PPP6R3 RPL23A EYA3 UBE2M ZC3H15 SPATA7 UGCG GRHL2 SMPD4 KLHL18 COX6A1 CNKSR3
UBR4 CTBP2 WDR1 HACL2 IDI1 NECAB1 TULP4 ULK1 PPP1R12B SORT1 PDXK LYPD3 OAS3 PPM1D TMX4 HSP90AA1 MAGI3 RBBP5 OXCT1 ZC3H14 ATP11C PLXNA4 SMYD3 TUBB NEDD4
PSPC1 UBE2J2 KIF2A SF3B3 FKBP5 HSPB1 CSTPP1 ABCC3 ACTN4 BCAS2 EZR FAM120B TSC2 NSD2 CHD8 LDLR APPBP2 VDAC2 ATP2A2 SLC38A2 COASY DSTN SETX TNKS2 CSRP1
IFI27 SQSTM1 CLTA DHX15 ZCCHC7 EHBP1 KPNA6 TEAD1 ISOC1 IRF3 GLO1 CDC42SE1 GDI2 TRAFD1 RFWD3 DNAJA1 TPM4 ELAPOR1 PTEN CALCR ZNF638 CFAP44 CDK6 SLC25A21 SAMD9
RHPN2 SUCLG2 PPIP5K2 PIEZO1 RPL10A RRP36 TJP1 CCND1 HNRNPD ATP2B4 UBE2B ROCK2 CNOT4 FDPS LARGE1 LIN9 AP1G1 ANKRD13C PITPNB AEBP2 PEX26 ANKRD17 SPTAN1 CRTC3 YWHAB
GNPDA1 SELENOI KRT19 SIK3 TMCC1 ARMC8 TRIP12 MYH9 TECPR2 BRIP1 MAP2K7 ISG15 RASGRP1 EIF2S1 EEF1D STAT1 ZKSCAN5 SLC4A7 GNAQ CCT7 LMNA GGNBP2 FANCI HS3ST3A1 CELSR1
PCLO RINT1 FUS NUMA1 MAX MCUR1 LPP CAMK2D TRIM25 PLEKHA7 EXOC7 SLC25A33 PALB2 DEAF1 STK24 SNRPD2 CCDC57 UBQLN1 ETFA ISG20L2 CAPNS1 RAD18 ACACA USP32 SND1
NMD3 JPT1 CHLSN PHF12 GPATCH8 CCSER1 FHIT LTAP1 RERE VCP SMIM44 MYO6 POLA2 UGDH FAM162A HERC6 SLC25A1 MIDEAS SYAP1 BRD2 NHERF1 TOR1AIP1 TUBA1B R3HDM1 ADD1
SBNO1 NDUFV3 MYH14 EZH2 DDX6 TAF15 AREG RBM4B PSMF1 BAZ1B GOLGA1 NT5C3A AHCTF1 MB21D2 BAZ1A YWHAE RTN3 GPHN VWA8 FERMT2 VRK1 TMEM178B CAMKMT NPC1 VAPB
USP8 DNM1L BZW2 LIMK2 PSMD1 NFATC2 CMSS1 WDR47 UBE3D CUL3 KRT18 HMBOX1 CBR4 SCARB2 AZIN1 MYO1D COPE PRKAR1B ZNF875 NFKB1 GPD1L TYW1B GNGT1
